BRD4 knockdown mouse GSE50865 sample 1985
Mus musculus, Enrichr library Gene Perturbations from GEO

Study: GSE50865
Set type: genes differentially expressed after knockdown, knockout, mutation or overexpression of the named gene
Resource: http://www.ncbi.nlm.nih.gov/geo/

Up-regulated or higher (244):
1200015M12Rik, 3930401B19Rik, Acadl, Acadm, Acot7, Anapc13, Angptl4, Ap1s1, Ap3s1, Arl3, Arl6ip5, Asah1, Atp1b3, Atp5me, Atp5mk, Atp5pb, Atp5pd, Atp5pf, Atp6ap2, Atp6v0d1, Atp6v0e, Atp6v1d, Atp6v1f, Atp6v1g1, Atraid,
Babam1, Brd2, Brk1, Btf3, Btg1, Cbr4, Ccdc142, Ccl5, Ccl7, Ccm2, Cd151, Cdk4, Cdk9, Cebpd, Cetn2, Cfl2, Chac1, Chchd2, Chmp1a, Chmp2a, Cisd1, Cnih1, Cnih4, Cops6, Cops9,
Cox4i1, Cox6a1, Cox6b1, Cox6c, Cox7a2l, Cript, Cst3, Cstb, Ctbp1, Ctsz, Cxcl1, Cxcl10, Dazap2, Ddit3, Dusp1, Dusp6, Dynll2, Dynlt1a, E430024C06RIK, Egr1, Eps8, Ereg, Erh, Fam50a, Fau,
Fh1, Fnip1, Fos, Ftl1, Ftl2-ps, Glod4, Gm10221, Gm12191, Gm12481, Gm3150, Gm4076, Gm5805, Gng5, Gns, Golga7, Gpx8, Grn, Grpel1, Gtf2a2, Gtf2e2, H1f2, H2ac18, H2ac25, H2ax, H2az2,
H2bc13, H2bc21, H2bc4, H3c14, H3c15, H3c3, H3f3b, H4c2, H4c3, Hcfc1r1, Hexa, Higd2a, Hmga1b, Hsbp1, Hsd17b12, Idh3b, Ier2, Ier3, Ifrd1, Insig1, Iscu, Ist1, Lamp1, Lamtor1, Lamtor3,
Laptm4a, Litaf, LOC100503055, LOC100503721, Lsm4, M6pr, Malat1, Map1lc3b, Map2k3, Micos10, Mknk2, Mpnd, Mrpl10, Mrps6, Mt1, Mt2, Mtch1, Naa38, Ndufa12, Ndufa3, Ndufa6, Ndufa7, Ndufb10, Ndufb4c, Ndufb9,
Ndufc1, Ndufv2, Nedd4, Nedd8, Nefm, Nek9, Nfe2l2, Nfkbia, Npdc1, Oaz1, Pdpn, Pex39, Pgls, Phlda1, Pigp, Plat, Pold4, Polr1d, Polr2g, Pomp, Ppdpf, Ppp2r1a, Prdx5, Psenen, Psmd8,
Qdpr, Rab5if, Rab7, Rbx1, Retreg1, Rhob, Rnf149, Rpl13a, Rpl23a, Rpl26, Rpl27a, Rpl31, Rpl31-ps17, Rpl36al, Rpl39, Rplp0, Rplp2, Rps2, Rps27a, Rps28, Rps29, S100a11, S100a6, Saraf, Sat1,
Sdc4, Sdf2, Sdhb, Serpine1, Sgk1, Spp1, Slc6a8, Smdt1, Snrnp27, Snx17, Snx3, Srp14, Stub1, Swi5, Syap1, Taf10, Taf9-ps, Tax1bp3, Tbca, Tcl1b3, Timm8b, Timp1, Tma7, Tmbim6, Tmco1,
Tmem147, Tmem256, Tmem50a, Trappc1, Trappc2l, Tspan4, Tuba1a, Txnip, Uba52, Uqcc5, Uqcr10, Uqcrfs1, Uqcrh, Vat1, Vim, Vps28, Ywhab, Ywhaq, Zbtb18

Down-regulated or lower (356):
Tex10, Crabp1, P4hb, Wdr43, Rpl14-ps1, Cdc20, Ddx3x, Rcn2, Dazap1, Lbr, Prps1, Hnrnpa2b1, Col5a2, Wdr6, Pdgfc, Eif5, Gm5643, Dcun1d5, Acot9, Txn1, Irs1, Mpc1, Gm10268, Serpinh1, Inmt,
Hnrnpa3, Atp6v1a, Vcp, Fgf7, Uba5, Copa, Nucks1, Hax1, Gm11847, Gclm, Ccna2, Slc5a3, Srm, Rpn1, Lyar, Thbs1, Ifitm3, Sin3b, Snhg6, Pfn1, Hnrnph1, Rpl14, Gins2, Mrps30, Sec13,
Mtpn, Sqle, Col1a2, Cct3, Cacybp, Rpl19, Tuba4a, Plk1, Mtx2, Psmb3, Degs1, Selenos, Psph, Dcn, Dut, Hacd1, Anp32b, Klra18, Gask1b, Maged1, Cstf2t, Hmgcs1, H2ac23, Fdps, Tex30,
Slc25a5, C1d, Naf1, Dkk2, Nop56, Ube2c, Gstp1, Thbd, Hnrnpa1, Emp1, Psmb4, Pdlim2, Lap3, Kif20a, Rpl28, Snx7, Arhgdib, Gm7334, Coxfa4, Ptpn12, Galk1, Fam216a, Gcsh, Eef1e1, Psmc3,
Srsf1, Gorasp2, Selenoh, Snhg3, GM19420, Gtf3a, Errfi1, G3bp2, Tceal8, Mdk, Ywhah, Rheb, Pcolce, Fam3c, Twf2, Eif4a1, Ppa1, Adm, Hnrnpab, Paics, B130021B11Rik, Tmsb4x, Mmp2, Ppp2ca, Ddx39a,
Snrpe, Gsto1, Cavin2, Ybx3, Sfr1, Foxg1, Tceal9, Scoc, Rbbp7, Prmt1, Ruvbl1, GM20253, Tars1, Eno1b, Tmem126a, Nme2, Psma4, Serf2, Mcm5, Xbp1, Cct6a, Kars1, Anln, Serpinf1, Ppid,
Snrpa1, Mgp, Atp5mc1, Magt1, Hsp90b1, Ppp1cc, Npm1, Col3a1, Ccnb1, Gm8096, Selenok, Cept1, Haus4, Morf4l2, Ctnnb1, Gm6402, Arxes2, Mrpl13, Rbms1, Bhlhb9, Sec23a, Rbmxl1, Ube2e1, Glrx2, Cdh11,
Dis3, Actr3, Morf4l1, Gnl3, Lgals3, Timm23, Csde1, Mob4, Gxylt2, MARC2, Hmgn3, Ptp4a2, Steap1, Zfp275, Gm6756, Avpi1, Grem1, Ldha, Pdia3, Phgdh, Fabp5, Papss1, Dnajc15, Usp1, Cbr3,
Mcm4, Aifm1, Snhg8, Dkc1, Gas1, Hsph1, Rcn3, Set, Bag1, Tbrg1, Eci1, Impdh2, Rpl3, Yap1, Tjp1, 2410006H16Rik, Serp1, Acot10, Uqcrc1, Pabpn1, Prpsap1, Gar1, Atf4, Gpx1, Dbf4,
Dnaja2, Ank, Rbpj, Sparc, Col6a3, Kpna2, Cyb5a, Manf, Hnrnph2, Stmn1, Calm2, Snai2, Hmgb1l, Spcs3, Cd34, Spcs2, Hnrnpdl, Nucleolin, Cnn3, Prl2c2, Gm2710, Bgn, Anxa3, Cav2, Morf4l1-ps1,
Tk1, Nop58, Cnn2, Gm10335, Ppa2, Pls3, Srsf2, Gstm5, Rpl9, Rab5a, Gm14419, Prdx4, Nop10, Vkorc1, Pla2g4a, Hsd17b10, Vbp1, Rnf26, Aprt, Nup205, Sec24d, Creld2, Hnrnpu, Cdk2ap1, Jpt2,
GM19558, Tubb6, Gm8203, Atic, Pdia4, Ly6a, Brd4, Carnmt1, Zfas1, Pabpc4, Tpm3, Pcbp1, Atf5, Tpi1, Aldoa, Msmo1, Hnrnpk, Eif1, LOC100504949, Abce1, Anp32e, Ccnb2, Hmgb1, Pgd, Cks2,
Chac2, Anapc5, B2m, Prelid1, Hmgb3, Cth, Calr, Il1rl1, Pbk, Gars1, Ermp1, Ly6c1, Thy1, Plp2, Ptbp2, Sub1, Pfn2, GM3601, Ccnd1, Psmd5, Timm8a1, Acsl5, Tent4b, Fscn1, Sec61g,
Rnf7, Mcm6, BC094435, Eif2s3x, Maoa, Lrrc59, Scd1, Rabggtb, Mif, Hmgb2, AI256396, Gsn, Rnaset2a, Pcna, Ect2, Pdia6, Oat, Gja1, Srsf7, Hnrnpd, Rps18-ps6, Magoh, Hspe1, Ahcyl1, Srsf6,
Rdx, Gas5, Idh1, C1qbp, Uprt, Hsp90ab1
